Gene list: Effects Belinostat Dexamethasone A549 GSE96649 1
Species: Homo sapiens
Database: Enrichr library RNAseq Automatic GEO Signatures Human
Study: GSE96649
Set type: genes differentially expressed between conditions of a GEO RNA-seq study

Up-regulated or higher (250):
UBE2S, CMB9-22P13.1, ADISSP, REEP6, OAZ2, PLCD3, VAT1, HK1, SAMD4B, SHC1, PRKACA, PCMT1, ZNF385A, SLC4A8, SLC25A44, PNPLA2, ZMIZ2, MYO1E, NATD1, SEZ6L2, MOSPD1, PLEKHB2, TIMP2, RAB11FIP1, KDM1B,
RALBP1, SBF1, JPT1, TIPARP, DOCK4, PITRM1, BICDL1, NXN, GABARAPL2, ATP6V0C, RAB31, EEIG1, SNAPC1, NHERF1, MYL12B, AMN1, TUBA1A, GNS, BNIP3L, ALDOC, OSER1, CITED2, PC, TFPI2, UGCG,
KIF3B, PEDS1, H3-3B, NPTN, CGN, SAT1, GIT1, CLU, GNAI2, GFPT2, DAAM1, TES, UBE2H, BAIAP3, PCYOX1, DKK1, HADHB, MAP1LC3B, RABEP1, BIRC3, FADS3, HABP4, EEF2, PTEN, BSG,
TXNIP, CD59, USB1, LIPA, NEU1, ABCA7, H1-2, H1-10, SCPEP1, TAOK3, NR4A1, LIMA1, CHPF, SYT11, CALCOCO2, SPTAN1, RB1CC1, SLC25A39, MLF2, ANXA1, CPM, CDC37, ACSL3, DNAJC1, DUSP1,
AREG, MAPK8IP1, ATP1A3, RP11-10O17.1, LTA4H, ABTB2, NOSIP, MMP15, H2AJ, GMCL1, DCXR, KATNB1, ATAD1, FUCA1, COTL1, FSCN1, CDKN1A, HTR7P1, HDAC5, SKAP2, RMND5A, ATP6V0D1, ANGPTL4, ABTB3, AP000769.1,
GPRC5A, CCN2, AP1B1, SARAF, POR, ALDH6A1, EPHX2, CLEC16A, UBXN1, ODC1, ATP6V1D, TNFSF9, AGTPBP1, TPH2, IFIT1, CYB5R1, C1QL1, TUFT1, FAM89B, TPPP, AP3S1, CHST11, CALCOCO1, QSOX1, ATP6V1H,
PEG10, PBXIP1, ASMTL, SERPINB9, MAPRE3, PADI2, EMD, PREX1, HMOX1, DAGLB, LPCAT3, CGREF1, ASCC2, RRAS, H1-0, SLC2A3, DHRS2, CORO1A, YPEL2, KRT19, PPP1R12C, SREBF1, DAPK3, DNAAF3, ZER1,
ATG2A, MXI1, MT2A, MED9, CYFIP2, PSAP, NLGN2, SYP, FGD6, PTPN1, GRB2, ATP6AP2, RTN2, CCNYL1, GPX4, SYT1, EXT1, EID3, IFI30, RIOK3, NEDD4L, KIF21B, SORT1, TOM1L2, GDF11,
LRP1, KLLN, DPM1, NPC1, GRN, SPAG9, TGM2, SRXN1, VSIR, SLC16A3, SAMHD1, STUB1, ATP6V1A, LGMN, STAT3, EBNA1BP2, VTA1, GDPD5, EHD4, FAM220A, B3GAT3, PI4K2A, CKB, BCAM, DAD1,
EHBP1L1, RGL1, PDP1, PLPPR2, MAP2K3, RNF167, ATP6V0A1, EHD1, CAVIN1, CACNG7, ITGA7, DUSP5, SIRT2, MYPN, MICU1, MLF1, AHR, INSIG1, CAPN5, CLIP2, TRAFD1, AP2A1, CBLB, PTGES, APLP1

Down-regulated or lower (250):
IGF2BP1, HGD, CXCL5, COL5A2, UBTF, DNAJC22, PRSS23, TNRC18, NFIC, OAS3, CDK2AP1, ANP32B, GPX2, TP53I11, SIRPA, ABCC4, RBMX, TFDP1, EMP3, FGL1, TXNDC5, SH2D4A, SLC22A3, PDIA4, SDC1,
SRSF7, ZMYND11, MCM4, PRNP, LRRC41, HLA-DMB, FSTL1, CMTM4, MGAM, EIF4G2, CA12, AC013461.1, CH507-42P11.8, DERA, CCND1, CKAP4, AMIGO2, HCFC1, HMGN2, NFKB1, CAP2, PDE1C, GPX8, MCM7, RAN,
EPB41L1, SCARA3, UNG, HSPA8, AC011043.1, DLG5, KRT4, ITGB5, CTDSPL, ZNF618, NHERF2, MLPH, THSD7A, MMP24, RCN1, SRSF2, AKR1C2, SPR, NCSTN, CAPN1, ALDH1A1, TLE5, TOR4A, IL1R1, RIN2,
HAS3, KPNB1, HIPK2, UPK1B, TJP2, MYO5C, PARP14, SRC, ANXA4, CBX5, ALDH3A1, MYOF, NNT, EVPL, EDN1, CD99L2, NSMAF, TRIM16L, CHD3, LRRK2, KRT81, DDX17, TNS3, RNASE4, GTF3C6,
SLC7A5, PTPN9, SORBS3, PXDN, CLSTN3, MCM3, TUBA1B, LRP5, CTSS, MOV10, MUC5B, GALNT7, CD44, ATP9A, TPM4, DMTN, AGR2, NUCKS1, TBX18, CRTAP, RBM3, AKR1B10, FBXW4, TXNDC15, ABCC3,
WIPF1, NT5E, DOCK1, THSD4, MCM6, ZFX, C5, NRP1, SLC4A4, UTP20, ECPAS, HDAC7, MUC16, NCOA2, SLFN11, PTGFRN, RDH10, AKR1C3, NUP210, TOP2A, TIMELESS, B4GALT4, PON2, SLCO1B3, INSL4,
ACAT2, FGB, FOXA1, INHBB, KRT7, HDGF, TM4SF18, PKDCC, CNTNAP3B, GRAMD1B, DCTD, PLCXD3, INPPL1, CYP4F3, FANCD2, HMGB3, CP, SLC38A1, RAB15, TUBB, RAB27B, IER5L, BCAS1, SCRN1, POGLUT3,
RCC2, TUBB6, AKR1C1, UHRF1, SUMO3, SETD7, IRAK1, HMGB1, MYO19, TMEM184A, RBPMS, FANCI, CEACAM6, TYMS, MISP, GLUL, NSD1, ZWINT, MGST1, DOCK5, JADE2, CPLX2, CSGALNACT1, HNRNPAB, AHSA2P,
ZNF532, DOCK10, ARSL, ABCC2, SERPINH1, LRP8, HNF4A, PHF2, ARSD, EPDR1, COL7A1, ADCY1, MALL, KRT87P, DAPK1, LIF, CUL1, MUC5AC, KYNU, DENND11, INAVA, SAMD11, TP53, SLC12A2, TIMCC,
UBE2C, ZC3H7B, FADS2, XBP1, CACNA2D1, TM4SF1, CERS2, TFPI, AP1M2, KCTD15, KEAP1, CDK1, GTF2I, ALDH3B1, CD109, APOBEC3C, HFE, PCSK9, TMEM97, SMAD6, CNTNAP3, ZBED1, ATN1, HGSNAT, GPD2
